Screen: Increased resistance to drugs in SiHa, Cisplatin and paclitaxel (taxol)
Species: Homo sapiens
Database: BioGRID ORCS
Description: KO of hit genes results in increased cervical cancer cell resistance to the combination chemotherapy with Cisplatin (10uM) and Taxol (30nM)
Cells: SiHa (cervical squamous cell carcinoma)
Setup: Drug Exposure, 14 Days, Cisplatin and paclitaxel (taxol)
Phenotype: response to chemicals
Library: Targeted Resistant Cervical Cancer Cell Library (Hu, 2021) (CRISPRn, knockout, Cas9)
Format: Pool, positive selection
Genes scored: 261
Analysis: Log2 Fold Change (L2FC)
Study: Tian X (2021), PMID 34026427

Hits (261):
AKAP8L, FOXD4L3, UBR5, PDZRN3, ALKBH6, KCNH3, CRTAC1, MIGA2, CDH20, SNRPN, PLEKHG3, DOCK2, ABCB1, SLCO5A1, TENM4, EZR, IL5RA, RBM34, DSCAML1, LY9, TMPRSS9, GATAD2A, MEGF8, CBL, TOP3B,
DOCK6, SBK1, BCAS4, ZNF367, ATP2A3, ALDH16A1, STK24, PLXNB1, SPDYE5, CHST2, DCLRE1C, CDON, PLCH1, EIF4E, FHIP2B, ABL2, GON4L, PCNT, CDH23, SCAMP3, CHD6, ZNF132, RAB11FIP1, ITGAE, SLC12A1,
KLHL4, TADA2B, RTL1, NCAN, MAGT1, VAX2, RNMT, POLL, SPTBN4, GPD2, KRT20, FASN, PCIF1, NR2F1, FAM3A, SIRT7, SEC23B, NBPF3, COL4A1, PIK3C2G, GRID2, CLCA4, PDLIM7, PCDH10, ZZZ3,
IGFN1, SCN8A, AGAP5, OTX1, ZNF701, GUSB, EHMT1, ECT2, UNC45A, ARHGAP27, SAMD15, ITSN1, FMN2, ARHGEF12, MTPAP, PGAP6, PRKCSH, CTC1, SALL3, TRIM33, POGZ, DCAF8, KNTC1, TAF5, MIA3,
TMEM151B, GPM6A, BCL9L, ZFX, WIPF2, CANX, OR4D10, SHKBP1, CDR1, PACS2, KMT2B, PTGS2, INPP4B, TLCD3A, PRMT7, SASH1, GIGYF2, TUT1, ZNF875, KRT79, DCLK2, COL17A1, NPIPB5, MRPS5, MAGIX,
RIOK1, VPS13B, RTL4, ST6GAL2, SEMA4C, BCAN, UGGT1, RGL2, POLR2B, TRIM46, POM121, ADGRE2, SPATA31A3, DAPK1, POTEE, SUPT20HL2, MID2, MLXIPL, TP53BP1, COL18A1, TOR1AIP2, NEK7, SFI1, DOCK3, PPARD,
ZNF682, CENPN, KNDC1, RBM39, TNS1, SLIT1, LRRC73, HDAC11, VPS13C, FEM1B, ZNF267, CPAMD8, BCL2L1, MIDN, ACOX3, PPM1M, ANKRD50, RNF215, ATG2A, SPAG1, MIER2, SLC26A8, ALPK1, MTMR9, POLQ,
DICER1, IRS1, SZT2, ATXN2L, RUNX1, TENM2, ABCC9, FLII, ABCF2, XIRP1, EFCAB5, PKDREJ, KRT74, NFE2L1, EEIG2, MICA, ABCA3, AEBP2, FLNC, LRP1, RBAK, TRAF7, RLF, ABCA13, XAB2,
HERC1, MAP3K12, SAMD9L, MAP4K1, SFSWAP, OR5V1, FBXO41, SMTN, CLEC4G, ZNF236, CYTH4, ATP2A1, HTRA2, BICRA, ASB2, HEATR5B, SBF1, ANKRD62, ALAS2, STK11, SMC5, SERPINE3, TP53BP2, SSRP1, GJA3,
TDRD7, ERV3-1, ANKDD1B, AHI1, FAT1, SATB1, ARHGEF10, ZNF264, PLCZ1, CYP7B1, NEK4, MYO16, HACD4, BRWD3, PIK3CA, ZIM2, SPRYD3, EPHB3, CASP2, MN1, TAF10, SPG11, MTX3, ADAM20, DDN,
PARP14, LY6D, NLRP2, DUSP4, CYTIP, COL4A2, ARAF, PDE11A, TBC1D9B, ALK, TADA3
